Organism: Mus musculus
Source: Enrichr library HDSigDB Mouse 2021
Set type: gene signatures collected for Huntington's disease research
Resource: https://www.hdinhd.org/

Genes (109):
Adam17 Akap12 Akap8 Alms1 Amotl1 Arid1a Atp6v0a2 Atp8b2 Baz2a Bend4 Bmp2k Brwd3 Ccdc167 Ccnt1 Cdk12 Cdr1 Cep192 Cep97 Chrm2 Cttnbp2 Dag1 Dcp1a Dennd5a Dnmt3a Dock5
Dtna Dyrk2 Egfr Elk4 Enah Eps15l1 Erbb3 Ern1 Fndc3b Foxn3 Fras1 Fubp1 Garre1 Git2 Heatr5a Heg1 Hinfp Homer2 Il6st Ino80 Iqgap1 Itga1 Itga6 Itih5 Kif21b
Lamc1 Lats1 Lig3 Lrp6 Lss Map3k3 Marf1 Mbd1 Mbd4 Med1 Mtr Myo5c N4bp2 Nbeal1 Nfatc1 Nup160 Nup98 Nvl Pask Pcsk7 Pex1 Phip Pkd1 Pogk Pogz
Ppargc1b Ppfia1 Prkx Ptch1 Ptprz1 Reep3 Rel Rgs5 Scyl2 Sec16a Sec24a Sh3glb1 Sh3pxd2a Sike1 Skp2 Slc30a7 Slc7a2 Stk10 Strbp Tbc1d20 Tet2 Tex50 Thrap3 Tmem253 Traf6
Tstd2 Ttll4 Ttll5 Usp6nl Wdfy2 Wdfy4 Xkr7 Znhit6 Zscan20

Gene set: Cortex RNA M44 Module (Floralwhite) PMID26900923
Study: PMID:26900923
